CCDC124
Homo sapiens, Harmonizome dataset CM4AI KOLF21J CRISPRi Gene Perturbation Atlas

coiled-coil domain containing 124.  (NCBI Entrez Gene Database, 115098)

Set type: gene perturbation
Association: gene-gene perturbation associations by differential expression of gene A following perturbation of gene B
Measurement: gene expression by RNA-seq

Increased expression (304):
CNTN5, LTBP2, CD48, C1orf74, ADTRP, SGPP2, ZNF221, POM121L2, ULBP3, CASS4, SLC8A3, NINJ2, GSG1, SMTNL1, ABO, SCN3B, SHBG, AZU1, ADRA2A, TTLL11, SPAAR, TMT1B, TBKBP1, KCNA7, CABCOCO1,
APOB, ZNF804B, NOTO, SULT1A2, ASB17, ADAM33, FETUB, CHADL, IGFL3, PAX9, WNT3A, ELMO2, GLUD2, NXPH3, SCN2B, DRICH1, PDZD7, PPBP, CXorf65, RSPO3, ZNF880, GNRHR, DIO1, GALR3, CHRNB2,
RNF39, NMUR1, NR4A3, CLCF1, DNAH2, PCDHGA12, ADAMTS18, IDUA, HIPK4, LGR6, PNCK, KCNRG, SLC5A12, FGFR3, ADAMTSL5, C1orf146, OR1L8, TMEM217, SHISA7, LCN15, RGPD4, ABRA, MYO7B, ZC3H11C, AVPR1A,
CAPN3, CCER2, DNAAF1, SPRR2F, FMO1, TMPRSS7, TMPRSS4, NHLH1, RAB36, ZNF441, NFIX, PHF24, ALPG, H2BC12L, SMIM43, PEAK3, MUCL3, CATSPERZ, TERB1, DIPK1C, WDR97, KASH5, DNAAF8, LOC112694756, TSPAN8,
SMTNL2, C15orf62, POLR2J2, EDAR, C1orf87, DMP1, PTPRC, RLBP1, NKX3-1, MICAL2, SYCP2, TMPRSS11D, LURAP1L, AMBP, MRPL3, GGACT, GATA3, ASIC4, ARMC12, SCART1, MTMR11, ZFP3, SCN7A, HSPB6, PDE1B,
LEF1, CCDC92, SOX8, KLHDC8A, PRR35, CHRFAM7A, MPZL2, NGB, SERPINI2, CFAP47, KLK4, CFI, ZNF366, SLCO2B1, ITGB3, SLC4A1, NTN5, AOC3, FAM25G, SCNN1B, C9orf50, CRHR1, NT5DC4, TBC1D28, TMIGD2,
ZNF843, TFAP2E, GSTT2B, CXCR5, PKHD1L1, C2CD4B, TIGD6, KLF1, CAGE1, NPBWR1, HSD17B1, RAD51AP2, VWA3B, KCNN4, FBXL22, TTC16, NPPA, MAGEA2B, KCNK7, KLK11, MRLN, IL1A, OR56A1, SNX31, IRX4,
NTNG2, MST1R, KCNA1, PADI2, GLIPR1, SLA, OR56A3, LDLRAD2, EFCC1, BIN2, ETV3L, SLC17A6, UPK1A, GLB1L, LOXL4, UPK1B, VWC2L, CCDC170, LTB4R, CEACAM21, WNK4, GJC2, ANKRD7, TSKS, RNF222,
LOXHD1, CTSF, FUT4, PPEF2, PATE2, PYHIN1, LYPD5, ORM2, CYP2J2, LAMB4, PRH2, PTCRA, CD82, INSM1, TRPM1, CLCA4, POTEJ, GNMT, FASN, RNF115, APPBP2, DORIP1, CLVS2, KANK3, ACTRT3,
DHX58, LMTK1, ZNF572, RBM34, ATPAF2, SERPINA10, CLSTN3, USP31, TMEM265, IRAK3, FBXL18, SOX13, ASIC2, PDE7A, MOSMO, SPDYE3, CCDC85A, APLN, MRPL2, MTMR8, FLRT1, SAYSD1, PGF, SPTBN5, PPP1R3E,
CD209, YTHDF3, BLOC1S4, ZSCAN1, C6orf52, C5orf47, MCOLN3, PHKG2, CILK1, KREMEN1, UBE2K, CEP19, REXO1, CYB5B, MYO19, TPK1, PGGT1B, NLN, TNNT2, XAB2, CYP7B1, PDZD11, IMMT, AK5, SMCO4,
KIF18B, RALGDS, RAB3C, GNB5, BAG5, ATP1A3, CARMIL1, NAV1, FKBP1A, ABRAXAS2, GRAMD2A, PRX, PRH1, KIF25, SLC24A5, SLC5A10, BTN3A2, EIF3CL, GLDN, CALHM6, PRR19, KCNV2, E2F3, SPG21, RPS18,
GDAP1, POLR2B, EXOSC6, APOO

Decreased expression (132):
- ERICH5 (glutamate rich 5)
- PVALB (parvalbumin)
- ZNF823 (zinc finger protein 823)
- GSTM4 (glutathione S-transferase mu 4)
- ZNF205 (zinc finger protein 205)
- NRBP2 (nuclear receptor binding protein 2)
- N4BP2L1 (NEDD4 binding protein 2 like 1)
- SCAND3 (SCAN domain containing 3)
- SEMA7A (semaphorin 7A (JohnMiltonHagen blood group))
- ITLN2 (intelectin 2)
- CSF1 (colony stimulating factor 1)
- RND1 (Rho family GTPase 1)
- C17orf107 (chromosome 17 open reading frame 107)
- TAF6L (TATA-box binding protein associated factor 6 like)
- PGLYRP1 (peptidoglycan recognition protein 1)
- DUSP28 (dual specificity phosphatase 28)
- STYK1 (STY kinase 1)
- P2RX7 (purinergic receptor P2X 7)
- SYTL5 (synaptotagmin like 5)
- C10orf90 (chromosome 10 open reading frame 90)
- ZNF816 (zinc finger protein 816)
- RASSF10 (Ras association domain family member 10)
- GYPE (glycophorin E (MNS blood group))
- AOAH (acyloxyacyl hydrolase)
- OXCT2 (3-oxoacid CoA-transferase 2)
- C1orf53 (chromosome 1 open reading frame 53)
- IL11RA (interleukin 11 receptor subunit alpha)
- CLCN1 (chloride voltage-gated channel 1)
- KBTBD12 (kelch repeat and BTB domain containing 12)
- ST8SIA3 (ST8 alpha-N-acetyl-neuraminide alpha-2,8-sialyltransferase 3)
- TNFSF13B (TNF superfamily member 13b)
- CHD9NB (CHD9 neighbor)
- CSAG3 (CSAG family member 3)
- C1QTNF12 (C1q and TNF related 12)
- MUC19 (mucin 19, oligomeric (gene/pseudogene))
- SLC45A1 (solute carrier family 45 member 1)
- NAA50 (N-alpha-acetyltransferase 50, NatE catalytic subunit)
- ITGB4 (integrin subunit beta 4)
- MYL11 (myosin light chain 11)
- GLRB (glycine receptor beta)
- CEL (carboxyl ester lipase)
- VEGFD (vascular endothelial growth factor D)
- KIF3B (kinesin family member 3B)
- REXO5 (RNA exonuclease 5)
- TRPC7 (transient receptor potential cation channel subfamily C member 7)
- GET4 (guided entry of tail-anchored proteins factor 4)
- BCO2 (beta-carotene oxygenase 2)
- CEBPA (CCAAT enhancer binding protein alpha)
- ARL17B (ARF like GTPase 17B)
- TMEM123 (transmembrane protein 123)
- PDGFA (platelet derived growth factor subunit A)
- MRGPRF (MAS related GPR family member F)
- ZMAT1 (zinc finger matrin-type 1)
- ZBTB22 (zinc finger and BTB domain containing 22)
- KIF11 (kinesin family member 11)
- CHRNA3 (cholinergic receptor nicotinic alpha 3 subunit)
- RDH10 (retinol dehydrogenase 10)
- GPR82 (G protein-coupled receptor 82)
- AURKB (aurora kinase B)
- HAUS7 (HAUS augmin like complex subunit 7)
- VPS25 (vacuolar protein sorting 25 homolog)
- DNPEP (aspartyl aminopeptidase)
- DISP3 (dispatched RND transporter family member 3)
- ENOX1 (ecto-NOX disulfide-thiol exchanger 1)
- PTPN5 (protein tyrosine phosphatase non-receptor type 5)
- MAP3K7 (mitogen-activated protein kinase kinase kinase 7)
- UHMK1 (U2AF homology motif kinase 1)
- HCN4 (hyperpolarization activated cyclic nucleotide gated potassium channel 4)
- NEURL2 (neuralized E3 ubiquitin protein ligase 2)
- TIMP4 (TIMP metallopeptidase inhibitor 4)
- PHETA1 (PH domain containing endocytic trafficking adaptor 1)
- ZNF419 (zinc finger protein 419)
- PPARA (peroxisome proliferator activated receptor alpha)
- EIF4A2 (eukaryotic translation initiation factor 4A2)
- TMC1 (transmembrane channel like 1)
- HEATR6 (HEAT repeat containing 6)
- TUBB2A (tubulin beta 2A class IIa)
- RHBDD1 (rhomboid domain containing 1)
- TRIM66 (tripartite motif containing 66)
- C1GALT1C1 (C1GALT1 specific chaperone 1)
- ABCF3 (ATP binding cassette subfamily F member 3)
- UPF3B (UPF3B regulator of nonsense mediated mRNA decay)
- FUBP1 (far upstream element binding protein 1)
- CELA2B (chymotrypsin like elastase 2B)
- AKAP12 (A-kinase anchoring protein 12)
- CDH24 (cadherin 24)
- ARID5B (AT-rich interaction domain 5B)
- ERICH2 (glutamate rich 2)
- RAP1B (RAP1B, member of RAS oncogene family)
- AKAP7 (A-kinase anchoring protein 7)
- ANKRD10 (ankyrin repeat domain 10)
- PRKAR2B (protein kinase cAMP-dependent type II regulatory subunit beta)
- PTPN4 (protein tyrosine phosphatase non-receptor type 4)
- EVL (Enah/Vasp-like)
- PDCL (phosducin like)
- LGI2 (leucine rich repeat LGI family member 2)
- RAB30 (RAB30, member RAS oncogene family)
- UQCR10 (ubiquinol-cytochrome c reductase, complex III subunit X)
- IER3IP1 (immediate early response 3 interacting protein 1)
- BCL2L2 (BCL2 like 2)
- MRPL46 (mitochondrial ribosomal protein L46)
- WDR25 (WD repeat domain 25)
- NUP85 (nucleoporin 85)
- TUBGCP5 (tubulin gamma complex component 5)
- EFCAB6 (EF-hand calcium binding domain 6)
- CUEDC1 (CUE domain containing 1)
- TIMM17A (translocase of inner mitochondrial membrane 17A)
- VWA5A (von Willebrand factor A domain containing 5A)
- NDUFS8 (NADH:ubiquinone oxidoreductase core subunit S8)
- NECAP2 (NECAP endocytosis associated 2)
- TBC1D19 (TBC1 domain family member 19)
- SPPL3 (signal peptide peptidase like 3)
- PCNT (pericentrin)
- VARS2 (valyl-tRNA synthetase 2, mitochondrial)
- PPFIA2 (PPFI scaffold protein A2)
- RBM33 (RNA binding motif protein 33)
- SLC4A8 (solute carrier family 4 member 8)
- CCT8 (chaperonin containing TCP1 subunit 8)
- AGPAT3 (1-acylglycerol-3-phosphate O-acyltransferase 3)
- MMP25 (matrix metallopeptidase 25)
- STK25 (serine/threonine kinase 25)
- TDRKH (tudor and KH domain containing)
- BOK (BCL2 family apoptosis regulator BOK)
- SYNGR3 (synaptogyrin 3)
- SESN3 (sestrin 3)
- GLCE (glucuronic acid epimerase)
- KHDRBS2 (KH RNA binding domain containing, signal transduction associated 2)
- LYPLA2 (lysophospholipase 2)
- LEAP2 (liver enriched antimicrobial peptide 2)
- ECSIT (ECSIT signaling integrator)
- ZNFX1 (zinc finger NFX1-type containing 1)
- GRSF1 (G-rich RNA sequence binding factor 1)
